Gene set: Elimusertib hydrochloride_AsPC-1
Species: Homo sapiens
Database: Harmonizome dataset Tahoe Therapeutics Tahoe 100M Perturbation Atlas
Description: Elimusertib hydrochloride perturbation in AsPC-1 cell line (Tahoe Therapeutics)
Set type: drug perturbation
Association: gene-drug perturbation associations by differential expression of gene following drug perturbation
Measurement: gene expression by RNA-seq

Increased expression (100):
- IGFBP3 (insulin like growth factor binding protein 3)
- MUC17 (mucin 17, cell surface associated)
- SMURF1 (SMAD specific E3 ubiquitin protein ligase 1)
- LAMB3 (laminin subunit beta 3)
- VIM (vimentin)
- ARPC1B (actin related protein 2/3 complex subunit 1B)
- PGK1 (phosphoglycerate kinase 1)
- DIAPH1 (diaphanous related formin 1)
- SACK1A (scaffolding CK1 anchoring protein A)
- DHRS9 (dehydrogenase/reductase 9)
- ARPC1A (actin related protein 2/3 complex subunit 1A)
- EFNA5 (ephrin A5)
- HSP90B1 (heat shock protein 90 beta family member 1)
- MAML2 (mastermind like transcriptional coactivator 2)
- TXNIP (thioredoxin interacting protein)
- RNF213 (ring finger protein 213)
- EXT1 (exostosin glycosyltransferase 1)
- PRELID2 (PRELI domain containing 2)
- PTPRR (protein tyrosine phosphatase receptor type R)
- SP100 (SP100 nuclear body protein)
- TGM2 (transglutaminase 2)
- EIF2AK2 (eukaryotic translation initiation factor 2 alpha kinase 2)
- PMM2 (phosphomannomutase 2)
- GBE1 (1,4-alpha-glucan branching enzyme 1)
- ZSWIM6 (zinc finger SWIM-type containing 6)
- HSPA5 (heat shock protein family A (Hsp70) member 5)
- FAM13A (family with sequence similarity 13 member A)
- RRBP1 (ribosome binding protein 1)
- CALM2 (calmodulin 2)
- INPP4B (inositol polyphosphate-4-phosphatase type II B)
- CANX (calnexin)
- DSPP (dentin sialophosphoprotein)
- FNDC3B (fibronectin type III domain containing 3B)
- HLA-E (major histocompatibility complex, class I, E)
- BNIP3L (BCL2 interacting protein 3 like)
- P4HA1 (prolyl 4-hydroxylase subunit alpha 1)
- KRT18 (keratin 18)
- ACTN4 (actinin alpha 4)
- SPTAN1 (spectrin alpha, non-erythrocytic 1)
- F3 (coagulation factor III, tissue factor)
- KLK10 (kallikrein related peptidase 10)
- ZHX2 (zinc fingers and homeoboxes 2)
- HSPA8 (heat shock protein family A (Hsp70) member 8)
- SEC31A (SEC31 homolog A, COPII component)
- BZW1 (basic leucine zipper and W2 domains 1)
- PPARD (peroxisome proliferator activated receptor delta)
- PARP14 (poly(ADP-ribose) polymerase family member 14)
- PJA2 (praja ring finger ubiquitin ligase 2)
- PDXDC1 (pyridoxal dependent decarboxylase domain containing 1)
- IQGAP1 (IQ motif containing GTPase activating protein 1)
- MYH9 (myosin heavy chain 9)
- SRRM2 (serine/arginine repetitive matrix 2)
- UBC (ubiquitin C)
- HSP90AB1 (heat shock protein 90 alpha family class B member 1)
- SVIL (supervillin)
- CTNND1 (catenin delta 1)
- LDHA (lactate dehydrogenase A)
- OAS3 (2'-5'-oligoadenylate synthetase 3)
- FAM107B (family with sequence similarity 107 member B)
- GFPT1 (glutamine--fructose-6-phosphate transaminase 1)
- PDK4 (pyruvate dehydrogenase kinase 4)
- ERO1A (endoplasmic reticulum oxidoreductase 1 alpha)
- APLP2 (amyloid beta precursor like protein 2)
- HDLBP (high density lipoprotein binding protein)
- MXI1 (MAX interactor 1, dimerization protein)
- DLG1 (discs large MAGUK scaffold protein 1)
- PPP1R15A (protein phosphatase 1 regulatory subunit 15A)
- CAMK1D (calcium/calmodulin dependent protein kinase ID)
- PARP8 (poly(ADP-ribose) polymerase family member 8)
- MCL1 (MCL1 apoptosis regulator, BCL2 family member)
- ESYT2 (extended synaptotagmin 2)
- CHST11 (carbohydrate sulfotransferase 11)
- AHNAK (AHNAK nucleoprotein)
- CTBP2 (C-terminal binding protein 2)
- SLC35F3 (solute carrier family 35 member F3)
- TMC5 (transmembrane channel like 5)
- SAMD9 (sterile alpha motif domain containing 9)
- OAS1 (2'-5'-oligoadenylate synthetase 1)
- CLMP (CXADR like cell adhesion molecule)
- FLNA (filamin A)
- GCC2 (GRIP and coiled-coil domain containing 2)
- PLSCR1 (phospholipid scramblase 1)
- ABTB3 (ankyrin repeat and BTB domain containing 3)
- IMMP2L (inner mitochondrial membrane peptidase subunit 2)
- ZMYND8 (zinc finger MYND-type containing 8)
- MYOF (myoferlin)
- CAP1 (cyclase associated actin cytoskeleton regulatory protein 1)
- KRT19 (keratin 19)
- HSP90AA1 (heat shock protein 90 alpha family class A member 1)
- SF3B2 (splicing factor 3b subunit 2)
- ZBTB20 (zinc finger and BTB domain containing 20)
- KDM3A (lysine demethylase 3A)
- ARHGEF10 (Rho guanine nucleotide exchange factor 10)
- HDAC9 (histone deacetylase 9)
- PLEC (plectin)
- EFNB2 (ephrin B2)
- NCOR2 (nuclear receptor corepressor 2)
- EZR (ezrin)
- ADAR (adenosine deaminase RNA specific)
- TMEM263 (transmembrane protein 263)

Decreased expression (100):
POTEF, ITGB1, PSD3, SLC20A1, LMTK2, GLS2, RTN4, AKAP12, ITGA6, HMGA1, ASPH, ITGA2, ACTG1, TSC22D2, LAMA4, RPL37A, FOSL1, UBA6, SLC38A2, SERTAD2, RPS12, RPS3, DCBLD2, RPS2, ADAM9,
RICTOR, LHFPL2, AP3S1, RALGPS2, CORO1C, TRA2A, PCBP2, KMT2E, NAMPT, PLAUR, VCAN, NEK7, RCOR1, TXNRD1, EPCAM, HMGCS1, LPGAT1, PUM2, TMEM41B, TOP1, HIBADH, FOXO3, RPL11, SPAG9, GDA,
RPL31, PSME4, CCNL1, ZEB1, ADAM17, VEZT, USP12, PHLDA1, DSTN, RPL30, NFAT5, CDH17, DOCK5, CAPN2, ARHGAP29, LUC7L3, ITGB4, ERRFI1, SLC25A3, RPLP2, ACTR3, TPT1, CCDC88A, SLMAP, HNRNPH1,
B2M, TNFRSF6B, RPS29, MED13L, SREK1, FTL, KCMF1, RPL9, RPL26, SBF2, ARHGAP5, CHD1, UGCG, FGD4, ATP5F1B, UBR5, PTMA, EGR1, PTEN, WASF2, RPL5, NUP58, PTBP3, RHEB, MBOAT2
